CRCGN014_HEPG2_3H:A23
Homo sapiens, Harmonizome dataset Carcinogenome Chemical Perturbation Carcinogenicity Signatures

2,4-diaminotoluene 39.2 um perturbation at 3 h in HEPG2 (Carcinogenome)

Set type: small molecule perturbation
Association: gene-small molecule perturbation associations by differential expression of gene following small molecule perturbation
Measurement: gene expression by L1000 assay

Increased expression (26):
CXCL2, INPP4B, ABCC5, PNKP, E2F2, PPARG, ZNF589, CBR3, ANO1, LCN2, COG4, USP6NL, PLSCR1, GPATCH8, CYCS, GNAI1, CSK, IKBKE, AMDHD2, SORBS3, DYNLT3, SFTPB, MAP7, PTK2, GALT,
WDTC1

Decreased expression (16):
IARS2 CCNB1 PCNA LDHD CCNH FAIM ZNF586 GNAS FAT1 NT5DC2 CDC20 CNDP2 MAPK13 MTA1 CCNB2 HSPA8
